# ST-012525

Organism: Homo sapiens
Source: Enrichr library LINCS L1000 Chem Pert Consensus Sigs
Set type: genes differentially expressed after treatment with a drug or compound
Resource: https://maayanlab.cloud/sigcom-lincs/#/Download

Up-regulated or higher (244):
IFNGR2, BMP2, TMEM176A, SRPX, GYPC, MMP9, ZFAND5, RUNX1, KDM5D, PDGFRL, ZW10, RGS16, CISH, CRELD2, CAPG, ATPAF2, G0S2, NEDD9, ITGB4, PMPCA, MNAT1, MTCL1, CYTL1, DLK1, PADI2,
USP9Y, SSH1, BMP6, GALNT6, DPEP1, ZSCAN18, PRR7, ERG, PERP, SH3PXD2A, CST1, RGS3, SLC4A7, STRN3, CORO1A, SPRR1B, AEBP1, CALML3, ITPKB, FLT3, GUCY1A1, BEX3, TAF15, PLAU, PVALB,
TACSTD2, MREG, ACOT9, EIF1AY, DEPP1, SCGB1A1, P3H1, TUBB4B, PRF1, RUNX3, NOX1, MAP2K3, CD9, SERPINB9, AREG, BCL2A1, KIT, LRRC17, SLC5A6, TCF3, LMNB2, COCH, ALCAM, SLCO4C1, CEMIP,
DLC1, ARHGAP25, SORL1, ARIH1, PAX5, PTPRE, SUPV3L1, RABGAP1, MTHFD1, AOC1, CD79A, AUTS2, FABP5, STK10, ITGA6, RNF43, CXCL2, CHAC1, IFITM1, IL1B, GATA3, PRODH, KCNJ15, NUAK1, CASP7,
HMOX2, CST7, AK1, RFTN1, IGLL1, TCEA2, FST, TNFSF4, FBXO11, KLF10, ETS2, PPARD, BGN, FGGY, F3, TNS3, VPREB1, FXN, AHCYL2, VCAM1, JARID2, RELB, TNFRSF1A, IGHMBP2, OAT,
FUT8, SRPX2, ZC3H4, LGALS3BP, MFAP2, SLC47A1, SDC4, CXCL14, NKX2-1, IFITM2, MUC5B, CSF2RB, DDX3Y, VSNL1, ALDH5A1, COL8A2, PLAGL1, SPINT2, ADH5, OLFML2B, WWC3, GRP, CXCL13, SPINK2, S100A7,
ARMCX2, CNOT4, CYP27B1, CYP27A1, FABP4, THBS2, TNFAIP6, TYRP1, SELE, TP63, PTGS2, CCDC28B, BCL3, ADD3, PLS3, KRT14, ICAM2, RFNG, SIRT3, LPAR1, INHBA, PUM3, MAP7, PTHLH, MYH9,
MYO1D, SPINK5, TNFRSF11B, SFTPA2, GSTP1, IL2RG, LTF, BASP1, PXDN, MYL5, BZW2, MRPS2, KRT6A, PKP1, CACNA2D2, LYPLA1, SYNJ2, MTERF3, TUBA1A, FOSL1, FMO1, LTBP2, ARPC5L, GPX2, STOM,
PRKAR1A, HSPA2, MYH10, RPS4Y1, POPDC3, CLIC4, PTPRCAP, CXCL1, MIA, SMURF1, MICAL2, SOX9, CDK2AP1, PLXND1, SERPINE2, GALNT2, SFTPB, USP22, HMGA2, SPEN, COL18A1, SHB, GEM, CELSR1, NOLC1,
CAPN3, EREG, JCHAIN, EIF4E, MET, COL5A1, WDTC1, HOPX, AP2B1, GPI, ITGAE, DENND3, TOR1A, NLRP2, NQO2, MCM6, F2RL1, SLC2A1, MMP12

Down-regulated or lower (242):
ABCC3, ABCG2, ADAMTS5, ADGRL2, ADIRF, AKR1B10, ALB, ALDH1A2, ANXA5, AP1S2, APLP2, APOB, ARCN1, ARF3, ARHGAP6, ATF3, BAG2, BCHE, BEX1, C1QA, C3AR1, C4BPB, C7, CANX, CAPN2,
CCL4, CCL8, CCNB1, CCR1, CCR2, CD14, CD163, CDK19, CDKN2C, CES1, CFD, CHGB, CHN1, CHRDL1, CLGN, CNR1, CORO1B, CP, CPD, CPE, CRIP2, CRK, CRYAB, CSGALNACT1, CST3,
CXADR, CYBB, CYP2E1, CYP3A5, DAZAP2, DDX3X, DEFB1, DES, DMXL2, DOCK4, DOCK9, DPP4, DSTN, EFNB3, EMX2, EPHX2, EPN2, ESR1, EVI2A, FAM107A, FCER1G, FLNB, FUT9, FXYD6, GABRE,
GAS1, GBP2, GLIPR1, GOLGA8A, GOLT1B, GPATCH8, GPM6A, GPR183, GPX3, GRIA2, GSR, GTPBP8, HLA-DQA1, HMOX1, HNMT, HOOK2, HOXB2, HOXB6, HPSE, HSPA1A, HSPA6, HTATIP2, IFI44, IFI44L, IL10RA,
IQGAP2, IRF8, IRS2, KAT6B, KCND3, KCNK3, KCTD12, KCTD5, KRT7, KYNU, LAMA5, LETMD1, LGR4, LPAR6, LSM3, MAFB, MAGEA12, MAGEA3, MAGEA6, MAMLD1, ME2, MEIS1, MFAP5, MFSD1, MGAT4A,
MKNK1, MOCOS, MPPED2, MRPL33, MRPS16, MS4A3, MS4A4A, MS4A6A, MT1E, MT1F, MT1M, MTMR11, MXI1, MYRF, NABP2, NAXD, NCAM1, NCOA4, NCOA6, NDUFAF3, NELL2, NFKB2, NPDC1, NPTX2, NUPR1,
OLFML3, ORMDL2, OSR2, PAN2, PARD3, PBX1, PCP4, PDE8B, PDGFRA, PEG3, PID1, PITX1, PLA2G2A, PLAAT1, PLAC8, PLN, PNMA1, PRDX2, PRKCA, PRKCB, PSAP, PSCA, PTGIS, PTN, PUS3,
PXMP2, RAI2, RARRES1, RASA4, RBM34, RCBTB2, REEP1, REG1A, REG3A, RGS10, RIOX2, RNASE6, RND3, RPL10, RTN3, S100A10, SAMHD1, SCARB2, SCG3, SCG5, SCN3A, SDC2, SEC61G, SERPINA5, SERPINB2,
SFRP1, SLC1A1, SLC1A3, SLC39A6, SLC4A4, SLC7A7, SLPI, SMPDL3A, SPCS1, SPON1, SRSF6, SSX1, STK26, SUCLG2, SUSD4, SYCP2, TAOK3, TES, TF, TGFBR3, TGM2, TM4SF4, TMEM100, TMEM126B, TMEM14A,
TMEM258, TMEM45A, TMOD1, TMSB15A, TMT1A, TNFSF10, TPRKB, TWF1, UFC1, USP3, VAT1, VNN1, VPS28, VSIG4, WT1, YWHAB, ZFPM2
